Set: BRD-K09951645_dabrafenib_A375_24_h_0.04_um
Species: Homo sapiens
Database: Harmonizome dataset LINCS L1000 CMAP Signatures of Differentially Expressed Genes for Small Molecules
Set type: small molecule perturbation
Association: gene-small molecule associations by differential expression of gene following small molecule perturbation
Measurement: gene expression by L1000 assay

Increased expression (99):
- 1060P11.3
- ADGRE5 (adhesion G protein-coupled receptor E5)
- ADIPOQ (adiponectin, C1Q and collagen domain containing)
- AHNAK (AHNAK nucleoprotein)
- AKR1C3 (aldo-keto reductase family 1 member C3)
- ANXA9 (annexin A9)
- ARMCX2 (armadillo repeat containing X-linked 2)
- ATP1B1 (ATPase Na+/K+ transporting subunit beta 1)
- CAP2 (cyclase associated actin cytoskeleton regulatory protein 2)
- CCN2 (cellular communication network factor 2)
- CCNG2 (cyclin G2)
- CEP70 (centrosomal protein 70)
- CHI3L1 (chitinase 3 like 1)
- CLEC7A (C-type lectin domain containing 7A)
- COL4A5 (collagen type IV alpha 5 chain)
- CPNE3 (copine 3)
- CYBA (cytochrome b-245 alpha chain)
- DDX17 (DEAD-box helicase 17)
- DHRS2 (dehydrogenase/reductase 2)
- DMTF1 (cyclin D binding myb like transcription factor 1)
- DUSP1 (dual specificity phosphatase 1)
- ENAH (ENAH actin regulator)
- EPHX1 (epoxide hydrolase 1)
- ERBB2 (erb-b2 receptor tyrosine kinase 2)
- FADS1 (fatty acid desaturase 1)
- FOXC1 (forkhead box C1)
- G0S2 (G0/G1 switch 2)
- GAB2 (GRB2 associated binding protein 2)
- GOLGA8A (golgin A8 family member A)
- GOLGA8B (golgin A8 family member B)
- GPX3 (glutathione peroxidase 3)
- GSTA4 (glutathione S-transferase alpha 4)
- GSTT1 (glutathione S-transferase theta 1)
- GULP1 (GULP PTB domain containing engulfment adaptor 1)
- H1-2 (H1.2 linker histone, cluster member)
- H2AC6 (H2A clustered histone 6)
- H4C8 (H4 clustered histone 8)
- ID4 (inhibitor of DNA binding 4)
- IFITM1 (interferon induced transmembrane protein 1)
- IRF9 (interferon regulatory factor 9)
- KRCC1 (lysine rich coiled-coil 1)
- KYNU (kynureninase)
- LCN2 (lipocalin 2)
- LIMCH1 (LIM and calponin homology domains 1)
- MAGT1 (magnesium transporter 1)
- MEF2C (myocyte enhancer factor 2C)
- MINDY1 (MINDY lysine 48 deubiquitinase 1)
- MSRB2 (methionine sulfoxide reductase B2)
- MVP (major vault protein)
- MYLK (myosin light chain kinase)
- NFKBIA (NFKB inhibitor alpha)
- NR1H2 (nuclear receptor subfamily 1 group H member 2)
- OGT (O-linked N-acetylglucosamine (GlcNAc) transferase)
- OPHN1 (oligophrenin 1)
- PABPN1 (poly(A) binding protein nuclear 1)
- PBXIP1 (PBX homeobox interacting protein 1)
- PDCD4 (programmed cell death 4)
- PEG3 (paternally expressed 3)
- PERP (p53 apoptosis effector related to PMP22)
- PLA2G2A (phospholipase A2 group IIA)
- PLAAT4 (phospholipase A and acyltransferase 4)
- PLEKHB1 (pleckstrin homology domain containing B1)
- PLIN1 (perilipin 1)
- PLPP1 (phospholipid phosphatase 1)
- PRAF2 (PRA1 domain family member 2)
- PSENEN (presenilin enhancer, gamma-secretase subunit)
- PTGS1 (prostaglandin-endoperoxide synthase 1)
- RETREG1 (reticulophagy regulator 1)
- RHOBTB3 (Rho related BTB domain containing 3)
- ROBO1 (roundabout guidance receptor 1)
- RPL38 (ribosomal protein L38)
- RSRP1 (arginine and serine rich protein 1)
- S100P (S100 calcium binding protein P)
- SELENOP (selenoprotein P)
- SERF2 (small EDRK-rich factor 2)
- SGMS1 (sphingomyelin synthase 1)
- SHC1 (SHC adaptor protein 1)
- SLC35E2B (solute carrier family 35 member E2B)
- SMARCD3 (SWI/SNF related BAF chromatin remodeling complex subunit D3)
- SOX9 (SRY-box transcription factor 9)
- ST6GALNAC5 (ST6 N-acetylgalactosaminide alpha-2,6-sialyltransferase 5)
- STAT3 (signal transducer and activator of transcription 3)
- SULT1A1 (sulfotransferase family 1A member 1)
- TAGLN (transgelin)
- TBX3 (T-box transcription factor 3)
- TCTN1 (tectonic family member 1)
- TF (transferrin)
- TMCC1 (transmembrane and coiled-coil domain family 1)
- TMEM259 (transmembrane protein 259)
- TMT1A (thiol methyltransferase 1A)
- TPP1 (tripeptidyl peptidase 1)
- TSPAN1 (tetraspanin 1)
- TUG1 (taurine up-regulated 1)
- UBA7 (ubiquitin like modifier activating enzyme 7)
- WFDC1 (WAP four-disulfide core domain 1)
- WNT5A (Wnt family member 5A)
- WSB1 (WD repeat and SOCS box containing 1)
- XIST (X inactive specific transcript)
- ZSCAN18 (zinc finger and SCAN domain containing 18)

Decreased expression (88):
ADO, ALDH1A3, ANPEP, AQP3, ARG2, ARPP19, BCAT1, BIRC5, BMP4, CACYBP, CCNF, CD24, CDC20, CKS2, COL4A2, COTL1, CST7, CSTA, CTBP2, CXCL1, DDX3Y, DNAJC2, DPT, DTL, DUSP4,
DUSP6, EBP, EFHD2, EIF1AY, EIF4EBP1, EMX2, ENPP2, ESF1, EZH2, FABP5, FASTKD5, FBP1, FOSL1, GNAS, GRB7, GRWD1, GSPT1, H2AZ1, HOXB7, HSPA8, HSPH1, ITGB5, MAFF, MLEC, MRPS2,
MTHFD2, NBL1, NETO2, NNMT, NOP56, PAICS, PBK, PCNA, PHLDA1, PLAUR, PNP, POLE2, PRDX1, PRPS2, PSMG1, S100A10, SLC16A3, SLC5A3, SMS, SNRPB, SPARCL1, SPRED2, STK17A, STMN1, TBC1D8,
TEX10, TLR4, TM4SF1, TMEM176B, TMEM97, TNFAIP8, TOP2A, TUBB, TWIST1, TYMS, UBE2C, UTP18, XPO7
